# Entrectinib_NCI-H460

Organism: Homo sapiens
Source: Harmonizome dataset Tahoe Therapeutics Tahoe 100M Perturbation Atlas
Set type: drug perturbation
Association: gene-drug perturbation associations by differential expression of gene following drug perturbation
Measurement: gene expression by RNA-seq

Entrectinib perturbation in NCI-H460 cell line (Tahoe Therapeutics)

Increased expression (100):
- HSP90AA1 (heat shock protein 90 alpha family class A member 1)
- FTH1 (ferritin heavy chain 1)
- GRAMD1B (GRAM domain containing 1B)
- MCL1 (MCL1 apoptosis regulator, BCL2 family member)
- NRCAM (neuronal cell adhesion molecule)
- MSN (moesin)
- MT2A (metallothionein 2A)
- EPB41L3 (erythrocyte membrane protein band 4.1 like 3)
- SLC39A8 (solute carrier family 39 member 8)
- HSP90AB1 (heat shock protein 90 alpha family class B member 1)
- MFF (mitochondrial fission factor)
- CENPF (centromere protein F)
- PTPN12 (protein tyrosine phosphatase non-receptor type 12)
- RPL3 (ribosomal protein L3)
- PABPC1 (poly(A) binding protein cytoplasmic 1)
- SLC2A3 (solute carrier family 2 member 3)
- TXNRD1 (thioredoxin reductase 1)
- PHLDA1 (pleckstrin homology like domain family A member 1)
- GPRC5A (G protein-coupled receptor class C group 5 member A)
- ESYT2 (extended synaptotagmin 2)
- CD109 (CD109 molecule)
- TGFBI (transforming growth factor beta induced)
- POTEF (POTE ankyrin domain family member F)
- SPTBN1 (spectrin beta, non-erythrocytic 1)
- MKI67 (marker of proliferation Ki-67)
- GDA (guanine deaminase)
- COL8A1 (collagen type VIII alpha 1 chain)
- PPIA (peptidylprolyl isomerase A)
- CTSC (cathepsin C)
- TOP2A (DNA topoisomerase II alpha)
- DST (dystonin)
- PRRC2C (proline rich coiled-coil 2C)
- PPFIBP1 (PPFIB scaffold protein 1)
- PCBP2 (poly(rC) binding protein 2)
- PRDX1 (peroxiredoxin 1)
- PYGL (glycogen phosphorylase L)
- TBC1D8 (TBC1 domain family member 8)
- FLNB (filamin B)
- SLF1 (SMC5/6 complex localization factor 1)
- UBXN4 (UBX domain protein 4)
- ATP5F1B (ATP synthase F1 subunit beta)
- GPAT3 (glycerol-3-phosphate acyltransferase 3)
- TPM3 (tropomyosin 3)
- EFNA5 (ephrin A5)
- MYOF (myoferlin)
- RAB3B (RAB3B, member RAS oncogene family)
- TFPI (tissue factor pathway inhibitor)
- VMP1 (vacuole membrane protein 1)
- EEF2 (eukaryotic translation elongation factor 2)
- KTN1 (kinectin 1)
- MTR (5-methyltetrahydrofolate-homocysteine methyltransferase)
- AVL9 (AVL9 cell migration associated)
- PLAUR (plasminogen activator, urokinase receptor)
- CDH11 (cadherin 11)
- SERPINB2 (serpin family B member 2)
- SRRM2 (serine/arginine repetitive matrix 2)
- TMX4 (thioredoxin related transmembrane protein 4)
- SLC7A2 (solute carrier family 7 member 2)
- GPRIN3 (GPRIN family member 3)
- DUSP4 (dual specificity phosphatase 4)
- PRKD3 (protein kinase D3)
- APLP2 (amyloid beta precursor like protein 2)
- WDFY2 (WD repeat and FYVE domain containing 2)
- RPL21 (ribosomal protein L21)
- TBXT (T-box transcription factor T)
- PFN1 (profilin 1)
- NEK7 (NIMA related kinase 7)
- ACTR2 (actin related protein 2)
- LAMC1 (laminin subunit gamma 1)
- ARHGAP29 (Rho GTPase activating protein 29)
- KRT19 (keratin 19)
- TGFB2 (transforming growth factor beta 2)
- CHD1L (chromodomain helicase DNA binding protein 1 like)
- SFPQ (splicing factor proline and glutamine rich)
- RTN4 (reticulon 4)
- SLCO4A1 (solute carrier organic anion transporter family member 4A1)
- HSPD1 (heat shock protein family D (Hsp60) member 1)
- WWTR1 (WW domain containing transcription regulator 1)
- MAP1B (microtubule associated protein 1B)
- UTY (ubiquitously transcribed tetratricopeptide repeat containing, Y-linked)
- NDRG1 (N-myc downstream regulated 1)
- FEZ2 (fasciculation and elongation protein zeta 2)
- ITGA2 (integrin subunit alpha 2)
- MGST1 (microsomal glutathione S-transferase 1)
- ZNF462 (zinc finger protein 462)
- RNF19A (ring finger protein 19A, RBR E3 ubiquitin protein ligase)
- PTGR1 (prostaglandin reductase 1)
- ZMIZ1 (zinc finger MIZ-type containing 1)
- SERPINB1 (serpin family B member 1)
- CFLAR (CASP8 and FADD like apoptosis regulator)
- RPL7 (ribosomal protein L7)
- CITED2 (Cbp/p300 interacting transactivator with ED-rich tail 2)
- ZFP36 (ZFP36 zinc finger CCCH-type)
- ANKRD28 (ankyrin repeat domain 28)
- LAMA5 (laminin subunit alpha 5)
- EFEMP1 (EGF-like fibulin extracellular matrix protein 1)
- BDNF (brain derived neurotrophic factor)
- DYNC2I1 (dynein 2 intermediate chain 1)
- RPL17-C18orf32 (RPL17-C18orf32 readthrough)
- DCBLD2 (discoidin, CUB and LCCL domain containing 2)

Decreased expression (100):
HSPA5, CD55, HSP90B1, PDE4D, PDE3A, CDH13, TPT1, CANX, PDE10A, PTMA, BZW1, ABL2, CXCL8, RPS24, HERC4, SPAG9, SMYD3, PLCB1, NAP1L1, RPLP1, SOD2, SMAD2, DPP10, ARIH1, MORF4L2,
ZC3HAV1, ERO1A, IARS1, SCD, PLEKHA5, RASSF8, GFPT1, S100A6, PTPRM, RAB1A, SPOCK1, ATP1B3, ASH1L, FNDC3A, KDM3A, MKLN1, RPL26, CTBP2, MAML3, AGAP1, DENND1A, HNRNPU, MDM2, IGF1R, WSB1,
GNAS, AUTS2, ARID4B, SQSTM1, SMOC1, MAP4K4, TAF1D, HLA-B, ANXA2, RAB3GAP1, PDIA4, RABGEF1, ARF1, CUX1, GARS1, WAC, INTS6, DHRSX, ZFAND3, NALF1, PDIA6, RBPJ, LMAN1, ELL2, RPS8,
ABLIM1, GNB1, RPLP0, KYNU, ANTXR1, TRA2A, CALR, LDHA, S100A10, HDLBP, VIM, RAB7A, RPL39, LAMA1, USP3, FMNL2, ATP2B1, ANKRD11, P3H2, ZSWIM6, RPS6KC1, AGTPBP1, FAM107B, CAMTA1, PBX1
